BRD-K02708799_GSK-1059615_BT20_24_h_1.11_um
Homo sapiens, Harmonizome dataset LINCS L1000 CMAP Signatures of Differentially Expressed Genes for Small Molecules

Set type: small molecule perturbation
Association: gene-small molecule associations by differential expression of gene following small molecule perturbation
Measurement: gene expression by L1000 assay

Increased expression (165):
1060P11.3, ABCA1, ABHD4, ACACB, ADD3, ADIRF, ADRB2, AHSG, ANKRD10, ANPEP, APOA2, APOB, APOD, AZGP1, BAZ2B, BCL6, BLNK, BTG1, C6orf62, CALCOCO1, CCDC28A, CCN2, CCNG2, CDK19, CDKN1B,
CEMIP, CFB, CFLAR, CLDN3, CP, CTSB, CXCL3, CYTH1, DEPP1, DHRS3, DPP4, DUSP6, EIF4B, ELOVL2, ENPP1, ENPP2, EPHX1, ERBB3, EYA2, F13A1, FKBP1B, FOLR1, FOXN3, FOXO4, FST,
GABARAPL1, GCC2, GDPD5, GLRX, GLUL, GPM6B, GPNMB, GPR137B, GSDMB, GSN, H1-2, H2AC6, H2BC5, HBP1, HMGCS2, HNMT, IFI16, IFITM1, INPP4B, INSR, IRS2, ISCU, ISG20, JMJD1C, KIZ,
KLF9, KLHDC2, KLHL24, LGALS8, LRP10, LTF, LXN, LYZ, MAN2B1, MARCKS, MMP1, MMP10, MMP13, MSMB, MT1E, MT1F, MT1G, MT1H, MT1HL1, MT1X, MTSS1, NIBAN1, NMU, NUAK1, OXTR,
PCK1, PECR, PIK3IP1, PITPNC1, PLAAT4, PLEKHF2, PLIN2, PLSCR4, POLR1D, PPARD, PROM1, PTPRC, RAD9A, RB1CC1, RGL1, RNASE4, RNASE6, RNF103, RPL27A, RPL38, RPS11, RPS27L, RSRP1, RTN2, SAT1,
SELENBP1, SELENOP, SERPINA1, SERPINA3, SERPINA5, SERPINB9, SERPINF1, SGK1, SLC2A10, SLC44A4, SMAD3, SORL1, SOX4, SPOCK1, ST6GALNAC2, STAT6, SWAP70, TCF4, TCN1, TF, TFF1, TGIF1, THBS1, TMEM158, TMEM50A,
TMSB15A, TMT1A, TNFSF10, TPBG, TPP1, TRIM22, TRPS1, TSC22D3, TWIST1, TXNIP, UBE2B, UGT2B28, VAV3, WDTC1, YPEL5

Decreased expression (105):
- AKAP12 (A-kinase anchoring protein 12)
- CAPN2 (calpain 2)
- CLIC3 (CLIC family member 3)
- MCM6 (minichromosome maintenance complex component 6)
- GALE (UDP-galactose-4-epimerase)
- HPRT1 (hypoxanthine phosphoribosyltransferase 1)
- EXT1 (exostosin glycosyltransferase 1)
- MYL9 (myosin light chain 9)
- DTL (denticleless E3 ubiquitin protein ligase adapter)
- RFC2 (replication factor C subunit 2)
- HPGD (15-hydroxyprostaglandin dehydrogenase)
- EIF5A (eukaryotic translation initiation factor 5A)
- BZW2 (basic leucine zipper and W2 domains 2)
- PEA15 (proliferation and apoptosis adaptor protein 15)
- LIMCH1 (LIM and calponin homology domains 1)
- ENOPH1 (enolase-phosphatase 1)
- HOPX (HOP homeobox)
- LAPTM4B (lysosomal protein transmembrane 4 beta)
- MYBL2 (MYB proto-oncogene like 2)
- RANBP1 (RAN binding protein 1)
- PAICS (phosphoribosylaminoimidazole carboxylase and phosphoribosylaminoimidazolesuccinocarboxamide synthase)
- PGM1 (phosphoglucomutase 1)
- ATP1B1 (ATPase Na+/K+ transporting subunit beta 1)
- MMP12 (matrix metallopeptidase 12)
- CDC45 (cell division cycle 45)
- XIST (X inactive specific transcript)
- PFKP (phosphofructokinase, platelet)
- PPP1R3C (protein phosphatase 1 regulatory subunit 3C)
- PPARG (peroxisome proliferator activated receptor gamma)
- IDH3A (isocitrate dehydrogenase (NAD(+)) 3 catalytic subunit alpha)
- SQLE (squalene epoxidase)
- C1QBP (complement C1q binding protein)
- MAGEA6 (MAGE family member A6)
- NOP16 (NOP16 nucleolar protein)
- NPR3 (natriuretic peptide receptor 3)
- FCER1A (Fc epsilon receptor Ia)
- GINS2 (GINS complex subunit 2)
- CNN1 (calponin 1)
- CCT2 (chaperonin containing TCP1 subunit 2)
- PSMG1 (proteasome assembly chaperone 1)
- AKR1B10 (aldo-keto reductase family 1 member B10)
- MAGEA3 (MAGE family member A3)
- CCND1 (cyclin D1)
- KRT7 (keratin 7)
- PALLD (palladin, cytoskeletal associated protein)
- ASCL1 (achaete-scute family bHLH transcription factor 1)
- PNP (purine nucleoside phosphorylase)
- CYCS (cytochrome c, somatic)
- CTPS1 (CTP synthase 1)
- TLCD3A (TLC domain containing 3A)
- PLBD1 (phospholipase B domain containing 1)
- COTL1 (coactosin like F-actin binding protein 1)
- MYOF (myoferlin)
- MATN2 (matrilin 2)
- SLPI (secretory leukocyte peptidase inhibitor)
- PCBD1 (pterin-4 alpha-carbinolamine dehydratase 1)
- CDC6 (cell division cycle 6)
- ATF5 (activating transcription factor 5)
- CSRP1 (cysteine and glycine rich protein 1)
- MBOAT7 (membrane bound acylglycerophosphatidylinositol O-acyltransferase MBOAT7)
- AK1 (adenylate kinase 1)
- ALDOA (aldolase, fructose-bisphosphate A)
- GAGE3
- KRT18 (keratin 18)
- CENPU (centromere protein U)
- SFN (stratifin)
- GNG11 (G protein subunit gamma 11)
- TFRC (transferrin receptor)
- TPM4 (tropomyosin 4)
- SRM (spermidine synthase)
- HSPD1 (heat shock protein family D (Hsp60) member 1)
- GGCT (gamma-glutamylcyclotransferase)
- MCM3 (minichromosome maintenance complex component 3)
- TYMS (thymidylate synthetase)
- TIMM8B (translocase of inner mitochondrial membrane 8 homolog B)
- ODC1 (ornithine decarboxylase 1)
- PMP22 (peripheral myelin protein 22)
- ANXA3 (annexin A3)
- BNIP3 (BCL2 interacting protein 3)
- MRPL12 (mitochondrial ribosomal protein L12)
- MALL (mal, T cell differentiation protein like)
- CAVIN1 (caveolae associated protein 1)
- CAV1 (caveolin 1)
- AKR1B1 (aldo-keto reductase family 1 member B)
- ENO1 (enolase 1)
- NME1 (NME/NM23 nucleoside diphosphate kinase 1)
- AK4 (adenylate kinase 4)
- AK2 (adenylate kinase 2)
- CSE1L (chromosome segregation 1 like)
- RBM3 (RNA binding motif protein 3)
- P3H2 (prolyl 3-hydroxylase 2)
- GLS (glutaminase)
- NPM1 (nucleophosmin 1)
- GPI (glucose-6-phosphate isomerase)
- PRMT1 (protein arginine methyltransferase 1)
- CD200 (CD200 molecule)
- KLF4 (KLF transcription factor 4)
- TPM1 (tropomyosin 1)
- NOC3L (NOC3 like DNA replication regulator)
- DCTPP1 (dCTP pyrophosphatase 1)
- PKM (pyruvate kinase M1/2)
- CDK4 (cyclin dependent kinase 4)
- RAN (RAN, member RAS oncogene family)
- TAGLN2 (transgelin 2)
- IMPA2 (inositol monophosphatase 2)
